# soman 7305 rat GSE13428 sample 2635

Organism: Rattus norvegicus
Source: Enrichr library Drug Perturbations from GEO
Set type: genes differentially expressed after treatment with a drug or compound
Resource: http://www.ncbi.nlm.nih.gov/geo/

Up-regulated or higher (483):
Sh2b2, Crip1, Mall, Rac2, Rrad, Gpd1, Papss2, Fcnb, Ccl3, Tnfrsf1a, Cbln1, Errfi1, A2m, Aqp1, Phlda1, Sgk1, Calca, Vav1, Kcne4, Ahnak, Fbln2, Sphk1, Itgb3, Cryab, Ifi27l2a,
Pros1, Mt2, Lbp, Dram1, Arid5a, Agpat2, C1qc, Plac9, Cebpd, Tslp, Icam1, Pdyn, Folr1, Il13ra1, Sox11, Nt5e, Arhgdib, C4a, Nupr1, Col8a2, Hmox1, Pdpn, Mt1a, Fn1, Unc93b1,
Penk, Egr1, Pf4, Ube2c, Prkcd, Ifitm1, Sbno2, Kif22, Ccl2, Ctsz, Tagln, Cd53, Flnc, Mapkapk3, Rab32, Gpx2, Cdkn3, Vat1, Pdlim4, Cavin3, Btg2, LOC100363783, Egr2, Apobec1, Cited2,
Lgals3bp, Cxcl2, Pdlim1, C1s, Myd88, Cks2, Dtx3l, Lgals3, Arc, Clec12a, Lrg1, Cd44, Tgfb1, Depp1, Zfp36, Stom, Lbh, Mcub, Fmod, Cxcl1, Arpp21, C1r, Rbm3, Stac2, Dio2,
Ano6, Gmfg, Tent5b, Tnc, Rprm, Mdk, Hmgb2, Tiparp, Slc15a3, Carhsp1, Flna, Hspa1a, Ifit3, Crem, Nr4a1, S100a9, Arl4a, Rgs2, Ier2, Tsc22d2, Hbegf, Xirp1, Emp1, Klhl41, RT1-A3,
Anxa4, Pawr, Igfbp2, Npy, Tinagl1, Sdc1, Gcnt2, Fosl2, Arl4d, Vwa1, Ace, Cdkn1c, Gbp2, Dusp1, Sox7, Ect2, Clec7a, S100a6, Psmb9, Ifitm10, Fgl2, Runx1, Bag3, Mmp3, Vim,
Plin3, C3, Serpinb1a, Pcsk1, Zdhhc18, Ly86, Mmp9, Serpinb2, Crispld2, Pycard, Itga5, Ehd2, Nfkb2, Vgf, Cd14, Tac1, Bcl2a1, Bdnf, Ifi30, Dab2, Ttr, Chac1, Cdt1, Itgb2, Fhl3,
Cpg1, Csrnp1, Fbl, Ptbp1, Angpt2, Myo1e, S100a4, Rnaset2, Coq10b, Fcgr2b, Gem, Lrrfip1, Spp1, Ezr, Fcer1g, Cd63, Cartpt, Il2rg, Fosb, Ctsk, Slfn2, Lsp1, Ptgs2, Serpine1, Irak2,
Lamc2, Fermt3, Stat3, Sprr1a, Ptpn6, RT1-DMb, Fxyd2, Gpr84, S100a11, Il4r, Tcim, Pmepa1, Fos, Emd, Il10rb, Otud1, Cited1, Cp, Egr4, Cdkn1a, Gpr4, Uap1, Jun, Nr4a2, Tgm2,
Tnip2, Mafb, Otulinl, Col4a1, Serping1, Klf4, Il1b, Kcnn4, Tyrobp, Pvr, Gadd45g, Inmt, Clic1, Mafk, Fcgr3a, Ccl7, Spag4, Eng, Tspo, Ehd4, Fcgr1a, Pnoc, C5ar1, Myc, Id1,
Ncan, Pcdh8, Ier3, Ret, Rd3l, Tgfbi, Hspa2, Sik1, Syt4, Tinf2, Dusp5, Aspg, F5, Ccn1, Trmt10c, Dnase2, Folr2, Anxa1, Rbp1, Cdk1, Fxyd5, Sdc4, Glipr1, Cdr2, Tnfrsf12a,
Piezo1, Rbms1, Slpi, Oxnad1, Vasp, Calcb, Itgam, Mef2c, Ugt1a7c, Arl11, S100a3, Ifitm2, Fosl1, Hck, Ripk3, Tagln2, Tes, Arpc1b, Dok5, Smagp, Psmb8, Ibsp, Mcl1, Gadd45a, Ccl4,
Fcgr2al1, Msn, Cd74, Bcl3, Pla2g5, Myl12a, Pla2g4a, Mustn1, Mvp, Cldn2, Ppp1r18, Cmtm6, Chrne, Tmsb15b2, Csf2ra, Irf1, Tpm4, Sertad1, C2, Mrc1, Adm, Myo1f, Cst7, Il1r2, Kdm6b,
Rgs4, Ppp1r15a, H19, Angptl4, Procr, Bgn, RT1-Da, Hspb1, S1pr3, Maff, Nedd9, Sostdc1, Coxfa4l3, Lox, Lyz2, S100a10, Ch25h, Atf3, Map2k3, Fam167a, Mfrp, Il17ra, Rbm47, Serpina3n, Cd68,
Trim25, Nup93, Tsku, Rhbdf2, Hspa1b, Pla1a, Nip7, Nfe2l2, Plat, Itgal, C1qa, Klf6, Fgr, Cfb, Crabp2, Ly96, Olr1, Nos3, Il6, Plau, Rassf4, Plin2, Cmtm7, Hspb8, Tmbim1,
Slc39a1, Ptges, Plp2, Spry1, Litaf, Irf8, Nfil3, Shc1, Cd86, Postn, Wdr45b, Anxa2, Cxcl16, Fam111a, Aloxe3, Niban2, Cxcl10, Sowahc, Igfbp3, Cebpb, C1qb, Ccn2, Slamf9, Junb, Mmp12,
Ltbr, Sh3bp2, Mdfic, LOC100362543, Isg15, Ptprc, Gngt2, Lgals1, Nes, Impdh2, Nfkbia, LOC684841, Slc1a5, Srxn1, Cybb, Lrrc32, Lcn2, Ifitm3, Gpnmb, Lilrb4, Tfpi2, Epcam, Ctsc, Rhoc, Tmem252,
Col3a1, Irs2, Inpp5d, Crh, LOC363715, Pcna, Clec4a3, Glycam1, Stk10, A3galt2, Emp3, Socs3, Hcls1, Acp5, Tgif1, Ripk2, Mgst2, Igsf6, Trh, Ppp2r3b, Gal, Tubb6, Plek, Timp1, Abhd2,
Upp1, Adamts1, Gsap, Slc4a2, Tmem88, RT1-Bb, Ifrd1, LOC100912446, Il18, Lcp1, Zfp36l1, Dmp1, Fbxo33, Mgp, Cttnbp2nl, Crhbp, Sla, Ncf4, Plac8, Gprc5a, Prc1, Tmem100, Spidr, Rcan1, Slfn9,
Zfand2a, Gadd45b, Stk40, Abra, Lmna, Capg, LOC100365106, Tor3a

Down-regulated or lower (117):
Abcd2, Adra1d, Adra2c, Alas2, Aldh1a1, Alox15, Amph, Ano3, B3galt5, B3gat2, Bhlhe22, Ca7, Cc2d2a, Ccn3, Chrd, Clcn2, Cldn10, Nat8f5, Cryga, Cxcl12, Dbp, Ddc, DDIT4L2, Dgkg, Dgkh,
Dusp9, Ephb3, Esyt3, Fat4, Fibcd1, Galnt18, Gdf10, Gjb6, Gna14, Gpr12, Grm7, Gucy1a1, Gzmm, Htr1a, Htr5b, Icam5, Il16, Inhbb, Itgbl1, Jph1, Kank4, Kcnd2, Kcnip2, Kcnip4, Kctd4,
Kit, Klk8, Lhx9, Lin7b, LOC100911349, Unc80, Lrrn2, Ltk, Map2k6, Mro, Mycl, Mycn, Myo5b, Neurod1, Neurod6, Nhlh1, Nmb, Nmrk1, Nppc, Npy1r, Npy5r, Nqo2, Nr3c2, Ntf3, Ntng1,
Nxph1, Olfm3, Opalin, Otub2, Pde1a, Phlda2, Plch2, Plk5, Prom1, Pwwp2b, Rasal1, Rasl10a, Ankrd48, C5h8orf34, Rnf182, Rtn4r, Scn3b, Sesn1, Sfrp2, Shroom2, Sidt1, Siglecf, Slc24a2, Slc7a4, SLCO1A2,
Sphkap, Syt1, Syt17, Thsd7b, Tlcd1, Tle2, Traip, Ttpa, Wdr17, Wfs1, Wnt4, Wnt9a, Xk, Zc3h6, Zdhhc23, Zfr2, Zfyve28

Study: GSE13428
